Organism: Homo sapiens
Source: Enrichr library RNAseq Automatic GEO Signatures Human
Set type: genes differentially expressed between conditions of a GEO RNA-seq study

Up-regulated or higher (250):
A2M, ABCA3, ABLIM1, ACHE, ADCYAP1, ADGRG1, AFF2, AHNAK, AJAP1, AK4, AKAP12, AKT3, AP3B1, ARL4C, ARNT2, ASS1, ATL3, ATP1A2, B2M, BEX5, C22orf42, CA10, CACHD1, CACNA2D2, CALB1,
CALB2, CBLN2, CCDC85A, CCNG1, CDH23, CDH6, CDH7, CDK6, CDKN1A, CDKN1C, CFI, CHD7, CHODL, CHST15, CLU, CNN3, CNRIP1, COL14A1, COL1A2, COL3A1, COL5A2, CRABP1, CRACD, CRYAB, DCDC1,
DEFB115, DIO3, DIPK2A, DLC1, DLK1, DMD, DNER, DSEL, DTX4, ECEL1, EDA2R, EDNRB, ENPP2, ENTREP2, FABP7, FARP1, FBLN5, FBN2, FERMT2, FGF19, FIG4, FIGN, FLNC, FLRT2, FNDC3B,
FOXK1, FRAS1, FSTL1, GCK, GFRA1, GGH, GJA1, GLG1, GM2A, GNAI1, GNG2, GNRH1, GPC4, GPR176, GREB1, GREB1L, GYG2, HEATR5A, HECA, HSPA1A, ID3, IGF2, ILDR2, IRS2, ISL1,
JAK1, KCNN3, KCNQ3, KCNT2, KHDRBS3, KIAA0319, KIF26B, KIF5C, KIT, LAMA2, LGALS3BP, LHX9, LIMCH1, LMO2, LNPK, LPAR1, LRIG1, LRP2, LRP4, MAL2, MAP1A, MAPRE1, MAST1, MCHR1, MDFIC,
MGAT5, MINDY2, MRC2, MSN, MYO5B, NACAD, NCALD, NCKAP5, NDRG1, NECTIN1, NEFL, NEFM, NEK6, NEK7, NOTCH2, NPY2R, NRP1, NUAK1, NUDT16, NXPH1, OGFRL1, ONECUT3, OPRK1, OTX2, PACS1,
PAG1, PAM, PCDH17, PCDH19, PCSK1, PDE1A, PDZRN4, PGM2L1, PI15, PIK3R1, PITPNM3, PLCD1, PLEC, PLEKHG1, PLS3, PLXNC1, POTEF, PPP1R3D, PRDM12, PRDM16, PREX1, PRKX, PRRC2A, PRTG, PTPN3,
RAB22A, RAB31, RAB3B, RALYL, RASGEF1B, RCAN2, RCAN3, RELN, RET, RFTN1, RGMA, RIOX2, RNF152, RPL6, RPS24, RPS6KA2, RTKN, S100B, SASH1, SBK1, SCN9A, SDC3, SEMA3C, SEMA4D, SEMA5A,
SERPINE2, SERPINF1, SESN3, SH3BGRL2, SLC44A2, SLC7A11, SLC7A5, SLC9A7, SLFN5, SLIT1, SOBP, SPARCL1, SPOCK1, ST8SIA4, STMN2, STPG1, SUCO, SYNM, SYT13, SYT3, SYT9, TAFA1, TEAD1, TENM2, TENM3,
TIMP2, TMEM130, TMEM200A, TMOD3, TNC, TNR, TPM2, TRIM36, TRIM8, TRPC4, TTBK2, TTYH3, VAT1L, VIM, VSNL1, ZIC1, ZIC2, ZIC3, ZIC4, ZIC5, ZMAT3, ZMIZ2, ZNF423, ZNF521, ZNF730

Down-regulated or lower (250):
ACKR3, ADARB1, ADARB2, AMIGO1, AMY2B, ANKRD28, AP1S2, AP4B1, ARPP21, ARX, ATP5PB, ATXN7L2, BARX1, BCL11A, BCL11B, BEND7, BRINP2, C11orf96, C8orf34, CACNA2D3, CALCR, CALN1, CAMK1, CAMK2A, CCKBR,
CCSER1, CDH20, CEMIP2, CHCHD7, CHRM1, CHRM5, CITED2, CNIH3, CNTN5, CORT, CPNE4, CPNE6, CRTAC1, CSGALNACT1, CSRNP1, CUBN, CX3CL1, CX3CR1, CXCL14, CXCR4, CYTH1, DACH1, DDN, DGKB, DMRT3,
DNASE1, EBF1, EEIG2, EFNB2, EOMES, EPB41L3, EPHA3, EPHA6, ERBB4, ETV1, EYA4, FABP3, FAM163B, FAT1, FBXW7, FLRT3, FMN1, FOS, FOSL2, FOXP4, FRMD4B, FRMPD4, GAD1, GALNT9, GALR1,
GJC1, GLCCI1, GORASP1, GPR179, GPR61, GPR88, GPRIN3, GRIA4, GRIK3, GRM1, GRM3, GRM5, GRM8, GSTM3, GUCY1A1, GUCY1A2, GUCY1B1, H1-2, H1-3, H2AC11, H2AC13, H2AC14, H2AC17, H2AC6, H2AC7,
H2AC8, H2BC8, H3C10, H3C12, H4C2, HOMER2, HPCA, HPGD, HS3ST1, IGF1, IGFBP5, IGSF11, IL1RAPL1, IPCEF1, ISM1, IVNS1ABP, JAG1, JUNB, KAT6B, KCNA1, KCNA2, KCNA3, KCNA4, KCNA5, KCNG1,
KCNH1, KCNJ2, KCNJ4, KLHL29, LAMP5, LAPTM4B, LDAF1, LMO3, LMO4, LMO7, LRP1B, MAP3K1, MAP7, MATN2, MCAM, MCTP1, MEIS1, MEIS2, MIR9-1HG, MITF, MYO1B, NETO1, NETO2, NEUROD6, NFKBIA,
NNAT, NOG, NOS1, NPAS2, NPM2, NPNT, NPY1R, NR4A3, NRGN, NTNG1, NTSR1, NUDT1, NXPH2, OGT, OTOGL, PBX3, PCDH11X, PCDH11Y, PCDH20, PCYT1B, PDE1B, PDE2A, PDE5A, PDGFD, PDYN,
PLA2G4C, PLEKHH2, POU3F4, PPP1R1B, PRR16, PTGR3, PTK2B, RALGAPA2, RASGRP2, RBFOX1, RBM15, RFX5, RGS8, RNASEH2B, RNF144B, ROR1, RP1-34B20.21, RP11-327P2.7, RSBN1, RXRG, RYR2, SALL1, SCG5, SEMA5B, SERTAD4,
SFMBT2, SH3GL2, SHC2, SIAH3, SINHCAF, SIPA1L1, SLA, SLAIN1, SLC25A12, SLC2A13, SLC6A17, SLITRK1, SNRNP25, SNTG1, SORCS1, SP8, SPHKAP, SPON1, SPRY2, SSBP2, SSTR2, ST7L, STRIP1, STRIP2, SYNDIG1L,
SYNPR, SYT10, SYT6, TACR1, TGFA, THSD7B, TIAM1, TIAM2, TLL1, TMEM167B, TPBG, TRH, TRPS1, TSHZ1, UST, VIPR2, WDR77, WNT5A, WNT7A, WSCD2, ZNF132, ZNF300, ZNF385B, ZNF502, ZNF562

Set: App Endosomal B-Ctfs Ab GSE128343 1
Study: GSE128343
